# 6hr ethinylestradiol

Organism: Rattus norvegicus
Source: Enrichr library TG GATES 2020
Set type: genes differentially expressed in rat or human cells and tissues after a compound
Resource: https://toxico.nibiohn.go.jp/english/

Genes (380):
Fbxo8, Dnmbp, Cmc1, Hes1, Nr1i3, Slc25a10, Rcbtb2, Ptpn2, Cc2d1b, Gas6, H2al2l, Nop58, Cep44, Nup133, Dnajb6, Ibtk, Zfp568, Aopep, Rb1cc1, Slc19a2, Ccdc86, Asl, Veph1, Pkdcc, Pex7,
Tex30, Cgn, Ncdn, Rbp7, Lifr, P2rx7, Micu3, Sqstm1, Ca2, Gclm, Ddit3, Mgat4b, Adh7, Wnk1, Akap12, Thrsp, Alkbh1, Pm20d2, Slc35d2, Efna1, Zfp503, Sfxn5, Sds, Selenoi, Nop16,
Tsr1, Tpst1, Adamts1, Irf2bp2, Ctps1, Jam3, Xk, Nr1h4, Ptbp1, Sqor, Rassf7, Fbxl5, Hmgcs1, Nudt4, Rell1, Ppp1r10, Cyp2u1, Sqle, Avpr1a, Gprc5c, RGD1308143, Slc2a5, Heatr1, Il33, Pno1,
Acmsd, Mtap, Xiap, Insig1, Wsb1, Slc30a10, Nt5e, Snapc3, Bop1, Entpd5, Net1, Myc, Ppp2r5a, Chd1, Etnk2, Klhl12, Osbpl11, Pxdc1, Rhebl1, Rab20, Ccnd1, Prkag2, CGCT, Yrdc, LOC102547700,
Id4, Nfkbia, St3gal1, Slc13a5, Tmem185b, Onecut1, Nop2, Ptprs, Timm8a1, Akap5, Sowahc, Gpatch4, P4ha2, Acox2, Nol8, Znhit6, Scly, Cars1, Tmcc3, Abhd6, Aldh18a1, Gorasp2, Paqr7, Chdh, Igfbp1,
Pld3, Adpgk, Bhlhe40, Rpa2, Polr1b, Akr7a3, Arhgap18, Tomm20, Dhcr7, H6pd, Ctr9, Ldlr, Got1, Ppm1k, Nherf1, Dgkd, Psd3, Luc7l1, Eef1akmt2, LOC102546992, Otub2, Akap13, Mdfic, Ddx5, Rpf2, Wdr3,
LOC501038, Nek6, S100g, Mphosph8, Slc2a2, Ablim3, Eva1a, P2ry2, Gcnt4, Eif2s1, Sec31a, Optn, Adamts7, Gck, Polr3g, Tmem150a, Crat, Stbd1, Trmt61a, Rrp1b, Lims2, Fkbp4, Lactb2, Gch1, Adgre5,
Tmem50b, Nat8, Tsc22d1, Taf4b, S1pr1, Pctp, Ier3, Orm1, Cdc50b, C11h21orf91, Tmem131, Dpy19l4, Pamr1, Srsf6, RGD1559600, LOC102554026, Sfpq, Jun, Ago2, Steap3, Lpcat3, Fkbp8, Foxa3, Tnfaip8l1, Gng12,
Nfia, Deptor, Lmcd1, Atoh8, Rasgef1b, Caprin2, Rc3h1, Pgam5, Lrp12, Ddx21, Slc43a1, Gar1, Bbox1, Ppfibp2, C10h5orf15, Utp25, Slc13a4, Zfyve9, Rsbn1, Ube2k, Myo18a, Nifk, Oaf, Dlgap1, Lurap1l,
Gdf15, Urad, Gclc, Grtp1, Abcg5, Khnyn, Tiparp, Baiap2l1, Timm9, Arrdc3, Wdr43, Agmat, Smarca4, LOC100912041, Arrdc2, Nus1, Thoc5, Slc5a1, Xpo6, Zbtb20, Trim24, Nolc1, Slc41a2, Nrdc, Pdk2,
Pcp4l1, Tcerg1, Cdk9, Pnn, Simc1, Prss32, Pfkfb1, Gas5, Utp6, Itga1, Scn1b, Prxl2c, Gna12, Tmem86a, Slc25a33, Ndufaf4, Eef1e1, LOC102550246, Fgf1, Rarb, Stat3, Lgalsl, Ttc36, Cyp8b1, Armc10,
Ncoa5, Tra2a, Myo10, Pgpep1, G0s2, Cbx1, LOC102549203, Zfp639, Osbpl3, Acsl1, CBM2, Plk2, Ppp2r2d, Hes6, Prpf39, Cidec, Ddx18, St6gal1, Mat2a, Abcc9, Eif1a, Ubqln1, Rnf141, Scarb1, Rgs3,
Osbpl8, ZMIZ1OS1, Tsku, Ppm1l, Ugt2b34, Zbtb35, Nop56, Pgrmc2, Etfbkmt, Nfe2, LOC100912093, Inhbe, Mcm6, Gucd1, Il1rn, Isyna1, Inmt, Kif21a, Noc2l, Anks4b, Slc40a1, Slc16a6, Jcad, Tcf7l2, Awat1,
Pnkd, Hnrnpu, Wasl, Gadd45a, Fpgs, Srfbp1, Dhrs3, Kifc3, Amacr, TCPM1, C1h9orf40, Rbm39, Cited4, Cdk12, Tasor, Rasd1, Grb14, Asap1, Krt87, Dcph1, Tnfrsf9, Nav2, LOC102552369, Arhgef19, Fdft1,
Cdk2ap2, Smoc1, Sdc1, Fzr1, Hao2, Sec14l2, Gnl3, Extl1, Btg1, LOC100909675, Osbpl9, Trmt6, Inhbc, Ppp1r12a, Aplnr, Terf1, Slco2a1, Rnf125, Acly, Shank2, Polr1f, Bmper, Rab33b, Rrs1, Rhob,
Them4, Abcg8, Pklr, Bmf
